Gene list: CRCGN013_HEPG2_24H:C20
Species: Homo sapiens
Database: Harmonizome dataset Carcinogenome Chemical Perturbation Carcinogenicity Signatures
Description: mitoxantrone 10.0 um perturbation at 24 h in HEPG2 (Carcinogenome)
Set type: small molecule perturbation
Association: gene-small molecule perturbation associations by differential expression of gene following small molecule perturbation
Measurement: gene expression by L1000 assay

Increased expression (1000):
PTPN6, NPDC1, UBE2L6, MSRA, CEBPD, IL1B, TENT4A, NOTCH1, PTK2B, ATP11B, UBQLN2, TERT, PPP1R13B, CXCR4, SOX2, GHR, DECR1, CIAO3, GAA, TIMP2, PRKX, ITFG1, GPC1, PRCP, TSEN2,
IFNAR1, H2BC21, LYN, NR1H2, STIMATE, PLP2, SMIM40, FUT1, TREM1, CDC45, RTL8A, STK10, NSDHL, HEBP1, MCOLN1, EDN1, ADRA2B, PRR15L, TSC22D3, FGFR2, PIK3CA, TESK1, FAM246A, SQOR, SFTPB,
SPTBN2, IL10RB, DYNLT3, SOCS2, TRAPPC6A, LSR, TMEM109, MAMLD1, RGCC, SBDS, P4HTM, IFT54, GNL1, ARHGEF16, FIS1, CAPN1, AP3B2, EPN2, PLA2G4A, DHRS7, PTMS, RIDA, ACVRL1, SH3BP5, CPSF4,
OXCT1, ST3GAL5, FLT4, TGFB3, PRKAG2, LPAR2, FAM234B, CAB39L, MMP2, CDH22, COL4A1, BPHL, H1-5, KANK3, ZNF248, CCL2, FCHO1, S100A14, MAGI2, TRAP1, SNX13, UNC13A, ICAM5, EXD3, ADGRG1,
EMCN, TLR3, NUCB1, HSFX2, ANGPTL2, PHF13, LMAN1L, TSPAN12, GDI1, TOP6BL, MUC1, PNKP, KCNJ5, NMU, PCLO, DNASE1L1, FGF5, PTPRC, DGCR6L, CTSO, EMC10, KCNJ2, RNF44, DYRK3, SORBS3,
TBXA2R, CTSD, FLT1, RAB31, SH3D19, GPR45, GRIK4, PROS1, TMEM254, RAMP2, H1-2, FAIM, LAGE3, PHKA1, FSCN2, MECR, SLC27A3, USP53, SDF4, FAM204A, HLX, LDOC1, PCK1, PCDHA9, SLC35A3,
OCRL, DPH2, NOTCH4, MRNIP, ADAM9, ADAMTS13, PTGS2, SHC3, TMEM50A, GABRG3, CCDC85B, CHRNG, DLK2, PLEKHG6, CYB561, TCN2, TOMM34, NAA10, MYCN, H2BC12, RSU1, ESM1, PRDM1, DNMT3A, LTBP4,
FZD1, SV2A, TCEA2, PFKL, TBX6, RANBP17, BACE2, CAMK1D, SHC2, TAGLN3, ARL4C, VAMP7, RTL8C, SLC16A8, ANGPTL3, MTMR1, FGFR4, PRSS12, KIF26B, ONECUT1, ST7L, PCDHA2, CLCA1, CYP26A1, NKAIN1,
SEPTIN5, KRT3, MOCS1, ANO2, SLITRK2, SLC2A11, CHRNA10, RNASE6, CKMT1A, HPSE, PGAP4, ATOH1, SLC4A5, CRMP1, SPATA7, ITGB7, GPR85, MORN1, TBX4, CASP10, RARG, RRAGB, ICMT, TMEM212, RNF186,
PLVAP, CYP2A6, SLC27A6, EFR3B, TEX13A, RTN2, FGF23, TRIM46, SNX7, EPHA3, GRHL2, GSTZ1, CRTAP, RHBDL1, FABP6, EPHB2, SLC26A4, NEURL1, RBM41, PROZ, CD200R1, LINC02854, PDE6B, ADIRF, SEMA3F,
KCNA4, ARHGAP4, ULK1, PRAMEF10, CPNE7, IFT38, RAB11FIP1, CNPY3, BUB1B, PCDH12, CDX1, XRCC3, RBPJL, STARD8, RB1, DPY19L4, PEDS1, PROP1, DCC, FBXL12, DOC2A, ADAMTSL2, BICDL1, PSPN, GABRA4,
DGCR2, PTPRB, ISYNA1, TBX5, GPRC5D, ANKRD46, MTM1, NCF1, HERC6, SCGB1A1, SLC17A4, FCN3, CYP4B1, WNT8B, SLC34A2, GABRD, ZNF219, BEST2, PLCH2, AMELY, JCAD, PLPPR4, CALM3, SLC6A3, CHST12,
PRMT8, ABCG4, RAB40A, N4BP3, SUSD4, KLK15, KDR, GABRA3, KCNS3, NOL3, CACNA1C, FRMPD4, GPR32, SYP, CYSLTR1, REM1, FAABTP, CSNK1E, CA4, LZTR1, IQGAP1, BTK, SLC22A17, ITGA1, PBLD,
ARMCX5-GPRASP2, UCP1, ATG10, CCDC25, CSPG4, VAV3, RUSF1, H2AJ, FKBP4, CCL24, BCAP31, ADCYAP1, PLEKHA1, PPFIA3, KCNK3, NFATC4, CACNB3, WNT4, PVRIG, PRDM12, GBX2, RAI14, SCARB1, LRPAP1, SCN4A,
HOXB3, TMEM40, SCRN3, DOCK3, VRTN, GADD45A, FCN2, ADRA2C, RFX3, ECH1, SLC16A2, FUT5, EPS8L1, CDX2, MEGF6, CDH6, SAMD14, GNAI2, NDUFAF5, KL, UPB1, SULF1, KCNAB3, ALDH7A1, ACKR3,
CD320, PACSIN1, TAFAZZIN, RAB43, C3AR1, SOX18, ACKR5, CMC4, METTL8, KIAA1614, CNTFR, VSX1, FBXL7, LILRB5, NCS1, SSTR4, PTH1R, KIAA0408, UTS2, DRAP1, AIPL1, ZNF467, POLH, ARHGAP28, MAPK8IP2,
NHLH1, EML1, ZNF514, CYP39A1, GPR137, DCTN1, CYP2C8, APOBR, TRHDE, AOC1, ALDH3A2, SARM1, COLEC10, PLEKHG5, PRDM9, SPAG8, SLC15A3, SLC28A1, HTR6, RFNG, NIPAL3, ADH7, RIC3, BAMBI, SLC6A9,
PDE5A, CHAC1, SSR4, ZNF74, SOX3, G6PC2, CDC50B, SLC18A3, DUSP4, SDK2, RAPGEF4, LPAR3, STC1, ITGA8, CALCRL, ADAMTS8, CAPN9, SPINK4, CACNG3, HTR1A, SDC3, MBD5, H2BC6, HTR1E, GRIK1,
DUOX1, NPHS1, AGER, KLHL1, CEMP1, NMUR1, BRINP1, MASP1, OR3A2, ALK, NEU2, DPYSL3, F8, GRN, HEG1, RAB21, CWH43, FKBP6, ITSN1, LCN2, MMRN2, KIR3DL1, ZNF358, PALM, MMP15,
GATAD1, XPNPEP3, IMPG2, WASHC5, IKBKB, MUC2, ZNF362, CD300A, CUX2, PLXNA3, ARID3B, PDE4A, ZDHHC4, SLCO2A1, CYP2J2, ODAD2, GAL3ST4, MAP6D1, GRAPL, MED15, TPSG1, DNAAF8, MMP24OS, ACE, MYBL2,
HAO2, KCNIP2, TRAPPC9, SEMA3E, MYCL, RIPPLY2-CYB5R4, CCRL2, AVPR2, CPLX3, SLIT3, CDHR5, TYROBP, DCAF4, KRT12, H2BC9, GSTA1, SPI1, INSL5, ATP6V0B, PTP4A3, NOVA2, SLC22A14, ABCC5, TMEM259, GPATCH2L,
GHRH, SPINT1, CHST4, PIK3R5, IGHMBP2, NHLRC2, KLF8, DYNC2I1, GJD2, CUBN, GNAT2, NPHP1, TMEM121, GDF5, DOP1B, CEBPE, PSG9, ZBTB7C, EID1, TUT1, PECAM1, FEZF2, DFFA, GJA4, FAM110D,
NKX6-1, ADGRF1, MC5R, RAB40C, ATP6AP1, SORCS3, THSD4, HABP2, MTERF4, IDH3G, FGD1, DGKA, ATF6, PDGFB, MAPK11, EPHA4, CELA2B, NCK2, GRIN2B, SYNJ2BP, IFT57, CHRNB4, TAS2R7, KCNH2, TFDP2,
TRIM11, ELAC1, EYA1, KRTAP2-3, SMURF1, CRYBG2, NEUROD1, GPRIN2, PSG2, IL13RA1, SECTM1, SYNPO, IKZF4, SLC9A3, ZKSCAN4, EFCAB14, NGRN, HCN4, ADGRB1, NKX2-1, RUNDC3A, ADRA1A, ZNF768, JAG2, PCDH17,
SLC52A1, TMEM35A, HUNK, MMP24, CNTN5, CDK5, UFD1, HOXD13, BUB1B-PAK6, RHBDF2, F2RL2, PSG11, MTFR1, PTPRU, HAGH, PDE11A, TRO, KCNAB1, VPS39, CYTH3, RBFOX2, TSPAN3, EPAS1, SLC34A1, BORCS8,
POU6F1, SACK1E, BMP5, KIAA0319, AMOT, PRKCE, RGL4, GAD1, PATJ, WNT7B, GPR162, KCNF1, STMN3, STEEP1, CD5L, TMEM120B, KCNQ1, CAV2, RASL12, ZNF440, ZNF75D, RBFOX1, MTERF3, ZG16, ASIC1,
LGI2, FSHR, CRIP2, LILRA4, RHOQ, TMEM35B, NRXN3, CYP11B2, DEFB1, KCNA10, PTCD1, LRRC19, LY6G6C, CYP21A2, DKK3, PTCRA, IQSEC2, C5AR2, AIFM2, SEMA4F, RNLS, NIPAL2, FBXL18, POU6F2, AP3S1,
H2AP, MARCO, GPR50, KRTAP5-3, OR10H1, OPN1SW, FOLR3, VPS52, TMLHE, RASAL1, RPS6KA6, OR12D3, P2RY4, HPGDS, CACNG4, DAGLA, PRSS16, NBEA, BCORL1, TSPAN9, MAPK3, SCT, CRTAC1, HOXD9, SCNN1A,
DBF4B, ATP2C1, BEX4, TAAR5, METTL2A, CTBP2, MAFK, NEUROG1, GNB3, MAGEC1, C1GALT1C1, MMP13, ACADL, AANAT, TLX1, BEX3, KIRREL1, DEFA5, ABLIM3, CLIC5, PTGER2, WLS, TRAPPC14, MSR1, GPR4,
TMEM204, OPRD1, ZMYM3, DEFA6, VWA7, S100A5, IKZF2, TBX1, BTC, ECHDC3, LAIR1, KCNC4, MECP2, WRNIP1, GUCA2B, MAGEB3, SLC6A8, FFAR3, CETN1, IPO13, KCND3, NYNRIN, PNLIPRP1, CEND1, SLC25A28,
SYTL2, FSTL4, GRB7, UGT1A10, SNAP29, SOX1, MARCHF2, SPEG, THAP4, KCNIP1, PNMA3, GPR27, AP4M1, GRIA4, HSPB1, PPIP5K1, ZNF710, PAX3, CLDN14, ARL15, ARRB2, BCL11A, MAGEA11, SLC12A3, SERPINA5,
THBS3, ADGRL4, KCNQ4, PPP2R5C, FCGR3B, LGMN, CYP4A11, TEX14, DDX41, GPR65, ENPEP, EXPH5, NPVF, NPTX2, B3GALT2, INTS1, SPRYD7, ULBP1, CNPY4, PELI1, RGS1, CDC42EP3, RNF128, RAPGEF5, CTNND1,
GPLD1, CD9, HPCA, ETS1, F11R, EMILIN2, PLXNB1, TPSAB1, ENDOU, TAB1, BSN, L1CAM, TLX2, GPR87, DUSP11, GBA3, VEZT, HSD3B1, ACVR2B, CD93, EGLN3, CISH, MANBA, PAFAH2, PIK3C2B,
GPR153, PKMYT1, GEMIN8, TRPV5, CHST1, IGFBP5, NVL, GALR1, TEX12, NXPH4, FABP2, SCARF1, KRT32, MYH4, YPEL1, POLD2, SMPDL3A, CYP11B1, ALOX5, IL25, YWHAZ, MYOZ3, ATP2B3, MRAS, ACTL6B,
TUSC3, PTPRS, DPF1, CACNA2D1, PGK1, CEP70, HECW1, RNF170, ADAMTS7, MKRN3, SRD5A2, TRPC7, DNAJC17, PCDHGC3, SEMA6B, GJA8, ABHD6, IFT140, FSD1, CASR, ARMCX4, KANSL1L, IDS, PLA2G2F, DNAJC28,
POU3F4, SPIN2A, GPALPP1, MYCT1, BCAT2, KIF25, ADGRF5, INSRR, HRH2, HES2, DNAAF1, VGLL1, DRD2, CD47, ADGRB2, CC2D1A, EPX, WASF3, PIGT, AQP9, TP53I11, TESMIN, MYH14, GALC, TP53,
TOP3B, SOX11, LPCAT4, GJA5, COL2A1, ADRA1B, PCSK6, ATP6V1F, PARM1, ITGA2, CD300C, ZC4H2, SEMA5A, CROT, PARP6, GTF2F2, B3GNT4, CCDC144A, ABCA1, GPR183, KCNB2, ECM2, BMPR2, EYA3, RAD21L1,
L2HGDH, COPS7B, ADCY6, CT55, HOXB1, EPHB1, RNF103-CHMP3, LRRTM2, SRI, NEBL, GRPR, CYP2W1, XCR1, FBXO40, GNGT1, TNNT1, MYO16, NAT8, GRK2, INA, CHRND, CREG1, SORBS1, THAP10, PLA2G3,
ST8SIA3, SPINT4, GDAP1L1, IFT70A, CNTNAP3B, SCNN1D, SUPV3L1, CYP1A2, PRKACG, KCNJ8, BZW2, IDUA, WDR25, SLC35B1, POM121, KALRN, ZMYM2, CELSR1, CA5B, KCNMA1, WDR62, ADAM30, MOSPD3, RND3, MYO1D,
P3H2, CRELD1, FKBP8, THPO, ALOXE3, CABP2, FAM153A, OR2B2, TCIRG1, RDH16, ZBTB48, SFTPD, BTBD8, ITM2C, CLEC5A, FRAS1, PCDHB11, HCK, LAMP3, SFRP5, DCUN1D2, DNAAF5, MAPK4, SLC5A2, MAN2B1

Decreased expression (729):
SLC7A5, PUF60, NFKBIA, MYC, TIMM9, TXLNA, TCERG1, CDK7, KEAP1, ARFIP2, CEBPA, CASP3, ANKRD10, HERPUD1, CDC20, IER3, MELK, EAPP, BDH1, RPP38, CDKN1B, ZW10, ZDHHC6, SLC35F2, CLTC,
PPP2R3C, CCNA2, SUV39H1, C2CD5, DNM1L, CASC3, THAP11, ADO, FASTKD5, ABL1, UBE3C, PCNA, ATP1B1, KLHL21, MAP3K4, DNAJB1, SCAND1, KDM3A, RNASE7, LBR, TRAPPC3, IBTK, ATMIN, TOP2A, SACM1L,
RNMT, ZNF586, INPP1, USP1, JMJD6, DUSP6, RGS2, FAT1, NCK1, BLCAP, PLK1, SUZ12, TWF2, WDR82, SCAF8, MRPL12, TXNRD1, RFC2, TEFM, TRIB1, TRIB3, IST1, GRWD1, PIP4K2B, FHL2,
CEBPG, PTPRK, CENPN, ZNF207, TMEM11, KIF14, TLCD3A, TOMM70, DCK, ABCF3, PLEKHJ1, CMC2, PSMG1, COPB1, FZD7, COG4, PPP1R8, LASP1, CCDC86, HMGCS1, CNDP2, BLVRA, MGA, MRPS2, ZBTB35,
MAPK1IP1L, FOSL1, CHERP, RPL36AL, VPS4B, ZCCHC8, ATF4, TLE1, NRBF2, SNX11, SLC3A2, EMC8, ASCC3, GGNBP2, CTCF, RRAGA, AARS1, EEIG1, PSMG2, TFB2M, CAB39, RBM14-RBM4, AFG3L2, NRIP1, ICAM3,
AGMAT, ZNF146, NOLC1, CTR9, GTPBP8, UTP3, SPDL1, IER2, RLF, TATDN2, UQCR10, CAPN7, TSKU, ETFB, AATF, UTP6, G3BP1, MEX3C, KHDC4, HOXA5, SENP6, IFRD2, SHOC2, VAPA, CDKN2AIP,
ENOPH1, KRT10, RNF4, MTO1, SLC25A13, CEP76, POLE2, RIOX1, RESF1, MVP, RPS6KC1, USP22, UTP11, MIS12, CGRRF1, NUP54, CDK2AP2, VCPKMT, ZNF518A, DHX29, GCNT3, TMEM97, MRPL18, SS18L2, ADAM10,
IARS2, IPO7, MRFAP1L1, ZBTB11, PUM2, CHTOP, RBM39, VTA1, RNPS1, TASOR2, SRSF3, TRAPPC4, PIK3R4, INTS3, CRY1, NAP1L4, NUP98, PRPF38B, PPP1CC, NPR2, RBM7, WDR43, BAG2, KIN, CLPX,
SMIM10L1, PRPF19, LTF, ARPC5L, PSMC6, ZNHIT3, RPS26, CKAP5, NUP85, BRIX1, SAC3D1, SNIP1, REXO4, PEG10, RPS4Y1, RTCB, TERF2IP, COA3, TRPC4AP, RHOF, FAM53C, VCP, ABCE1, TBPL1, NINJ2,
CDC25B, TIPIN, ZBTB24, MAPK6, THAP12, AKAP8, CCDC59, BCLAF1, CDK1, TMEM185B, CYP24A1, PSRC1, PDF, TMEM267, SEC16A, ZNF143, ZZZ3, FRAT2, CDC6, UAP1, HSPA5, MRPL16, MED17, PDCD5, DYNC1LI1,
SQSTM1, NARS1, U2SURP, WTAP, MRPL46, MAT2A, TIMM10B, CEMIP2, DDX28, GOLPH3, ACBD3, PRDX1, NUP93, RABGEF1, RTRAF, SLC22A3, STUB1, YTHDC1, RAB22A, PSMD7, HAPSTR1, EIF4ENIF1, CDC123, PYCR1, POLR2I,
KANSL2, ANKRD17, PNRC2, HNRNPA2B1, ASDURF, SNAPC1, POP5, EDC4, SSUH2, SRP54, HOMER1, ARCN1, SRC, TBC1D3G, CEBPB, CSTF3, FABP5, FAM222B, DBF4, ASAP1, TOB1, FNBP4, EIF4H, TBC1D4, ADNP,
SDAD1, SUMF2, GRSF1, SLC25A46, FBXO11, TOP2B, LRRC59, ATP5MC1, SEH1L, PPM1D, SDHAF1, ZNF134, GMFB, FEN1, UGDH, RNF220, CBFB, AP1G1, AAR2, NCOA6, EMC6, DDX10, UBAP1, PUM1, SYNRG,
ARGLU1, CCNB1, DLGAP5, AHCTF1, NAE1, UPF2, GTF2A2, NPLOC4, DYNLL1, NOP56, SAV1, NOP16, PARP2, PCM1, PTCD3, WEE1, NUBP2, URB2, CLTA, YTHDF3, JPT1, PLAAT3, PTS, NCBP3, ATF5,
TTK, SRSF2, LOC128031832, PHIP, CGGBP1, HNRNPF, MRPL17, POLR2G, CCT3, MKRN2, SKIC2, DKK1, CSTF1, VGLL4, FYN, KIF2C, AURKA, MPHOSPH6, PRPF39, THAP1, SNUPN, ARF6, DET1, TSPYL1, DNAJC7,
GPX4, TIMM13, C5, ACOT2, RBM15, AKAP17A, USO1, CHI3L2, TFE3, MSL1, FBL, ARID4B, TCP1, TNFRSF1A, DHRS2, URM1, SHCBP1, CHIC2, TMEM258, UTP20, PEBP1, CRLF3, CWC25, TSC1, SMG8,
FAM168B, FTH1, NDUFAF4, ZNF443, MIS18BP1, TTC4, MDN1, HEXIM1, NOL8, GALE, LOC128125814, C1S, ENDOG, EBNA1BP2, REST, ZNHIT6, SMAP1, ID2, G3BP2, GEMIN2, SFPQ, SPPL2A, DUSP14, TRAPPC8, RCHY1,
NISCH, DHRS11, ZMIZ1, SDHD, MACF1, BLTP3B, TPX2, GNL3, ABTB2, THUMPD1, YRDC, BST2, UBP1, PACSIN2, ZNF7, COASY, LDHD, KAT5, LDHA, KDM2A, ZFX, ZNF263, EML4, KMT5B, PTGDS,
FEM1B, LGR4, BCOR, MSX1, IGF2BP2, STIL, CHKA, RBBP4, SYNCRIP, CDK6, METTL18, NCAPH, SNRNP40, STIP1, NELFB, HMOX1, ZFPM1, ASF1A, PTX3, CEP192, LSM8, MCM10, RIOK2, IL17B, SLC19A2,
INSL4, WSB2, CNIH1, WDR6, KIF13B, VPS4A, DDIT4, LARP4, RPAP3, TCTN1, CAPRIN1, YARS2, LAMTOR3, ABHD17B, TBCB, PTER, RPS27A, PWP1, BTBD3, ZBED5, RRS1, NIP7, ITPA, MSL2, RNF38,
MALT1, GALK1, NLRP2B, UQCRFS1, KIZ, ZNF106, WDR45B, SBNO1, CCNF, KCTD7, KARS1, S100PBP, XPO1, CBLL1, EDF1, TUBB4B, SLC4A1AP, TGFBR2, SIRT7, FAM216A, TRIAP1, EXOSC9, SUCO, HAS2, PGM3,
RPRD2, DDX52, SEPTIN9, ASF1B, NUP62, CENPA, PMP2, POLR2F, STOML2, STX5, ANXA5, LYSET, ODF2, ATAD2, MRPS7, DOLK, ZNF593, RETREG3, YARS1, MRM3, CDKN3, ZBTB25, TSSC4, PMPCA, WAPL,
COCH, RANBP2, UTP18, PAAF1, LANCL2, COMMD3-BMI1, LONP2, GNAS, CYTH1, UBE2S, SRSF6, ZNF281, EPS15, TTC27, TARS1, SLC17A9, IPO5, GMDS, PSMD11, HNRNPDL, FBXO7, KDM5A, SACS, SNF8, HNRNPU,
CKLF-CMTM1, BUD23, IFT20, RFWD3, ZC3H11B, ZNF672, HEATR3, SF3A1, PSMD3, TRAF4, DAZAP1, API5, RPS13, EXOSC8, ZNF432, RRP1B, CCDC6, SPAG4, DDX42, SRRD, TTC28, ABT1, SLC2A6, SLC25A44, GRPEL1,
PLIN3, PTP4A2, MEMO1, SERTAD2, S100A3, UBE4A, NLE1, SLC7A11, SOCS6, SSR1, RASSF1, CAPN3, FAM13B, SRSF10, RRAGC, PIP4K2A, CACYBP, DLST, FN3KRP, S100P, DAG1, TRIM32, UBC, GPATCH1, STT3A,
CCDC90B, HEATR1, SNX5, IGFBP4, TSLIG3A, TNFRSF21, TXNL1, CYP7A1, PANK2, ASPSCR1, NUP43, C1GALT1, NENF, SNRPB2, UBA2, MRPS35, TRAPPC12, F5, MPHOSPH10, ING1, LIF, VPS26A, MARCKSL1, POM121C, KPNA2,
TNFRSF10B, PITPNB, RPP40, NOP2, SPHK1, TESC, UBA3, CCNB2, COMMD1, RSRC2, PPP1CA, NOL7, TACC3, TRIM6-TRIM34, CDR2, BCL10, NKAPD1, NEK2, SMNDC1, TBCC, PACSIN3, GFPT2, KRT14, SPTAN1, PSMA1,
BICRAL, RIOX2, MBIP, IP6K2, ANKRD40, DDX5, SLC16A3, ELOA, MAK16, PRPSAP1, MAP1LC3B, SMC3, FKBP11, PRUNE1, GTF3C4, H1-0, PLP1, SETX, RELB, NOL11, LSM7, PAPPA, SNRNP35, PPRC1, TDG,
GRAMD1B, ASPM, SMC4, COIL, HNRNPM, TFIP11, MAPKAPK5, TRIM44, SETD1B, CDC50A, MYO18A, PCTP, KANSL1, KRT7, MDC1, MRPS30, SERF1A, NMI, CCT6A, CNOT7, GABPB1, DCPS, GOSR1, FAM193A, RPL36,
NDUFV2, SIRAL2, MID1IP1, NOC3L
